Organism: Homo sapiens
Source: Harmonizome dataset CMAP Signatures of Differentially Expressed Genes for Small Molecules
Set type: small molecule perturbation
Association: gene-small molecule associations by differential expression of gene following small molecule perturbation
Measurement: gene expression by microarray

Increased expression (100):
- ADTRP (androgen dependent TFPI regulating protein)
- AHNAK (AHNAK nucleoprotein)
- AHNAK2 (AHNAK nucleoprotein 2)
- ALCAM (activated leukocyte cell adhesion molecule)
- ATF6B (activating transcription factor 6 beta)
- BCL2L10 (BCL2 like 10)
- CARTPT (CART prepropeptide)
- CD53 (CD53 molecule)
- CDC42BPA (CDC42 binding protein kinase alpha)
- CDH6 (cadherin 6)
- CDK19 (cyclin dependent kinase 19)
- CLCN7 (Cl-/H+ antiporter 7)
- COBLL1 (cordon-bleu WH2 repeat protein like 1)
- COL8A1 (collagen type VIII alpha 1 chain)
- COMT (catechol-O-methyltransferase)
- CPQ (carboxypeptidase Q)
- CRYGD (crystallin gamma D)
- CTSZ (cathepsin Z)
- CXXC4 (CXXC finger protein 4)
- CYLC1 (cylicin 1)
- CYP17A1 (cytochrome P450 family 17 subfamily A member 1)
- DGAT1 (diacylglycerol O-acyltransferase 1)
- DMP1 (dentin matrix acidic phosphoprotein 1)
- DOCK5 (dedicator of cytokinesis 5)
- EN2 (engrailed homeobox 2)
- ERCC2 (ERCC excision repair 2, TFIIH core complex helicase subunit)
- FAM153A (family with sequence similarity 153 member A)
- FCGR2C (Fc gamma receptor IIc (gene/pseudogene))
- FCN1 (ficolin 1)
- FGFR1 (fibroblast growth factor receptor 1)
- GAD2 (glutamate decarboxylase 2)
- GAS7 (growth arrest specific 7)
- GCGR (glucagon receptor)
- GM2A (ganglioside GM2 activator)
- GUCA2A (guanylate cyclase activator 2A)
- H1-0 (H1.0 linker histone)
- HBEGF (heparin binding EGF like growth factor)
- HNF1B (HNF1 homeobox B)
- HOPX (HOP homeobox)
- HOXB3 (homeobox B3)
- HUS1 (HUS1 checkpoint clamp component)
- INHBC (inhibin subunit beta C)
- ITIH2 (inter-alpha-trypsin inhibitor heavy chain 2)
- KCNH1 (potassium voltage-gated channel subfamily H member 1)
- KLK8 (kallikrein related peptidase 8)
- KPNA5 (karyopherin subunit alpha 5)
- LMAN1 (lectin, mannose binding 1)
- MADCAM1 (mucosal vascular addressin cell adhesion molecule 1)
- MCPH1 (microcephalin 1)
- MDM2 (MDM2 proto-oncogene)
- MED31 (mediator complex subunit 31)
- MTRF1L (mitochondrial translation release factor 1 like)
- MX1 (MX dynamin like GTPase 1)
- NALF1 (NALCN channel auxiliary factor 1)
- NNAT (neuronatin)
- NPM3 (nucleophosmin/nucleoplasmin 3)
- NPTX2 (neuronal pentraxin 2)
- NR4A1 (nuclear receptor subfamily 4 group A member 1)
- NRN1 (neuritin 1)
- OAZ3 (ornithine decarboxylase antizyme 3)
- OBSCN (obscurin, cytoskeletal calmodulin and titin-interacting RhoGEF)
- PAMR1 (peptidase domain containing associated with muscle regeneration 1)
- PARP3 (poly(ADP-ribose) polymerase family member 3)
- PBX2 (PBX homeobox 2)
- PCDHA5 (protocadherin alpha 5)
- PFKFB2 (6-phosphofructo-2-kinase/fructose-2,6-biphosphatase 2)
- PHF1 (PHD finger protein 1)
- PIGR (polymeric immunoglobulin receptor)
- PKD1L1-AS1 (PKD1L1 antisense RNA 1)
- PLD1 (phospholipase D1)
- PML (PML nuclear body scaffold)
- POMT2 (protein O-mannosyltransferase 2)
- PRODH2 (proline dehydrogenase 2)
- PSAT1 (phosphoserine aminotransferase 1)
- PTCH1 (patched 1)
- RAB3IL1 (RAB3A interacting protein like 1)
- RBFOX1 (RNA binding fox-1 homolog 1)
- RPS4Y1 (ribosomal protein S4 Y-linked 1)
- RRBP1 (ribosome binding protein 1)
- RTN2 (reticulon 2)
- RUBCNL (rubicon like autophagy enhancer)
- S100A8 (S100 calcium binding protein A8)
- SAG (S-antigen visual arrestin)
- SH3BP2 (SH3 domain binding protein 2)
- SHFL (shiftless antiviral inhibitor of ribosomal frameshifting)
- SLC35E2A (solute carrier family 35 member E2A (pseudogene))
- SLC7A8 (solute carrier family 7 member 8)
- STK17A (serine/threonine kinase 17a)
- STK38 (serine/threonine kinase 38)
- STMN3 (stathmin 3)
- STS (steroid sulfatase)
- STXBP6 (syntaxin binding protein 6)
- SULT1B1 (sulfotransferase family 1B member 1)
- TBC1D2 (TBC1 domain family member 2)
- TPK1 (thiamin pyrophosphokinase 1)
- UCN (urocortin)
- VIPR1 (vasoactive intestinal peptide receptor 1)
- WIZ (WIZ zinc finger)
- ZC3H7B (zinc finger CCCH-type containing 7B)
- ZFP64 (ZFP64 zinc finger protein)

Decreased expression (100):
CCDC186 GSTT1 RNASEL ELOVL4 SPAG4 SOWAHC TAF4B NOCT B3GALT4 SCN1B IFT70A CCZ1B CCDC15 PRELID3A KRI1 PLEKHA6 MED18 UBQLN4 ENTPD7 MICAL1 EEF2KMT WDR76 SUZ12P1 GATC GLI3
INCENP TBC1D17 SLC26A2 TRMT2B ZNF721 PPFIA3 PRRG4 ABHD18 ZNF365 CGA SLC17A5 SPRYD7 DNM1 PTPRU PITPNM1 ARMC6 DYRK3 GPATCH2L ADGRG2 GPR21 CYP2R1 TIMM50 FBXW12 LYPLA2P1 PTPRS
CA11 TUT1 RNF170 NALF2 GPHN EPPK1 IPO8 XRCC2 PLEKHM2 RFWD3 CCNL2 ZNF91 PROCR SORBS3 ACBD4 HP1BP3 CCP110 ENTPD5 CAPN15 SLC12A8 MON1B CAPN5 GUSBP3 SSR3 SPSB1
HLA-J GFPT2 PHEX SLC2A6 KMT5A RFTN1 GNG4 CA5BP1 BMP4 FOXI1 DNAL4 RPS6KA1 CD83 VASH2 BATF ZNF652 GINS4 LOC202181 PCDHB13 GTF2H3 ZNF747 DENND2B EHMT1 ATP8B1 PRPH

Gene set: tiapride-2292
